Organism: Homo sapiens
Source: Enrichr library LINCS L1000 Chem Pert
Set type: genes differentially expressed after treatment with a drug or compound
Resource: https://clue.io/

Up-regulated or higher (107):
- IFNAR1 (interferon alpha and beta receptor subunit 1)
- DOCK6 (dedicator of cytokinesis 6)
- ABCE1 (ATP binding cassette subfamily E member 1)
- ITGA7 (integrin subunit alpha 7)
- NCR3 (natural cytotoxicity triggering receptor 3)
- EID1 (EP300 interacting inhibitor of differentiation 1)
- NRXN2 (neurexin 2)
- CDK10 (cyclin dependent kinase 10)
- CLTA (clathrin light chain A)
- FBXO24 (F-box protein 24)
- SHTN1 (shootin 1)
- CYP2E1 (cytochrome P450 family 2 subfamily E member 1)
- ECEL1 (endothelin converting enzyme like 1)
- ITGB5 (integrin subunit beta 5)
- MAP2K2 (mitogen-activated protein kinase kinase 2)
- PHC1 (polyhomeotic homolog 1)
- NRP1 (neuropilin 1)
- FEN1 (flap structure-specific endonuclease 1)
- TRPM3 (transient receptor potential cation channel subfamily M member 3)
- OLFML2B (olfactomedin like 2B)
- ADAMTS8 (ADAM metallopeptidase with thrombospondin type 1 motif 8)
- HSPA1L (heat shock protein family A (Hsp70) member 1 like)
- FKBP1A (FKBP prolyl isomerase 1A)
- KCNQ2 (potassium voltage-gated channel subfamily Q member 2)
- CYP1A2 (cytochrome P450 family 1 subfamily A member 2)
- COCH (cochlin)
- CAMK2B (calcium/calmodulin dependent protein kinase II beta)
- YRDC (yrdC N6-threonylcarbamoyltransferase domain containing)
- BCKDHB (branched chain keto acid dehydrogenase E1 subunit beta)
- ITCH (itchy E3 ubiquitin protein ligase)
- IL27RA (interleukin 27 receptor subunit alpha)
- MTMR7 (myotubularin related protein 7)
- WASHC3 (WASH complex subunit 3)
- FBLN2 (fibulin 2)
- LILRB3 (leukocyte immunoglobulin like receptor B3)
- SNRPD3 (small nuclear ribonucleoprotein D3 polypeptide)
- ZBTB24 (zinc finger and BTB domain containing 24)
- TCF12 (transcription factor 12)
- CADM4 (cell adhesion molecule 4)
- WFDC8 (WAP four-disulfide core domain 8)
- P2RY2 (purinergic receptor P2Y2)
- ALG8 (ALG8 alpha-1,3-glucosyltransferase)
- JUN (Jun proto-oncogene, AP-1 transcription factor subunit)
- HNRNPA3 (heterogeneous nuclear ribonucleoprotein A3)
- IGSF3 (immunoglobulin superfamily member 3)
- ATOSB (atos homolog B)
- IER3IP1 (immediate early response 3 interacting protein 1)
- BEGAIN (brain enriched guanylate kinase associated)
- XK (X-linked Kx blood group antigen, Kell and VPS13A binding protein)
- NOS2 (nitric oxide synthase 2)
- ZNF83 (zinc finger protein 83)
- GJB3 (gap junction protein beta 3)
- TGFB2 (transforming growth factor beta 2)
- PPIA (peptidylprolyl isomerase A)
- TCF3 (transcription factor 3)
- ZNF512B (zinc finger protein 512B)
- CARMIL1 (capping protein regulator and myosin 1 linker 1)
- ATXN2L (ataxin 2 like)
- KCNH6 (potassium voltage-gated channel subfamily H member 6)
- FGF14 (fibroblast growth factor 14)
- MT1G (metallothionein 1G)
- BTG1 (BTG anti-proliferation factor 1)
- IGF2R (insulin like growth factor 2 receptor)
- WNT7A (Wnt family member 7A)
- ULK2 (unc-51 like autophagy activating kinase 2)
- WSB2 (WD repeat and SOCS box containing 2)
- TAF1D (TATA-box binding protein associated factor, RNA polymerase I subunit D)
- CBLL1 (Cbl proto-oncogene like 1)
- HUS1 (HUS1 checkpoint clamp component)
- PRPSAP2 (phosphoribosyl pyrophosphate synthetase associated protein 2)
- ZNF821 (zinc finger protein 821)
- AQP4 (aquaporin 4)
- ADCY9 (adenylate cyclase 9)
- GABBR2 (gamma-aminobutyric acid type B receptor subunit 2)
- PTPN22 (protein tyrosine phosphatase non-receptor type 22)
- TM4SF1 (transmembrane 4 L six family member 1)
- CDC14A (cell division cycle 14A)
- IFT81 (intraflagellar transport 81)
- KAZN (kazrin, periplakin interacting protein)
- ITGA2B (integrin subunit alpha 2b)
- NR3C1 (nuclear receptor subfamily 3 group C member 1)
- IFNA10 (interferon alpha 10)
- PPFIBP2 (PPFIB scaffold protein 2)
- DYNC1LI2 (dynein cytoplasmic 1 light intermediate chain 2)
- NBR1 (NBR1 autophagy cargo receptor)
- NOTCH2 (notch receptor 2)
- DECR2 (2,4-dienoyl-CoA reductase 2)
- NPY (neuropeptide Y)
- ITPR1 (inositol 1,4,5-trisphosphate receptor type 1)
- APAF1 (apoptotic peptidase activating factor 1)
- C2CD2L (C2CD2 like)
- MSX1 (msh homeobox 1)
- PTMA (prothymosin alpha)
- DNAJC6 (DnaJ heat shock protein family (Hsp40) member C6)
- PRDM5 (PR/SET domain 5)
- IGFALS (insulin like growth factor binding protein acid labile subunit)
- CIZ1 (CDKN1A interacting zinc finger protein 1)
- MICOS10P1 (MICOS10 pseudogene 1)
- IL22RA1 (interleukin 22 receptor subunit alpha 1)
- AHCYL2 (adenosylhomocysteinase like 2)
- ETF1 (eukaryotic translation termination factor 1)
- AKAP13 (A-kinase anchoring protein 13)
- RTN3 (reticulon 3)
- ARHGAP19 (Rho GTPase activating protein 19)
- PDE6G (phosphodiesterase 6G)
- MEIS3P1 (Meis homeobox 3 pseudogene 1)
- NR4A3 (nuclear receptor subfamily 4 group A member 3)

Down-regulated or lower (148):
ABCF1 MELK CD84 CYRIA GATA3 TCERG1 MROH7 JADE2 CUL4B BCAT2 GNAS INPP1 BSPRY ARHGAP32 USP14 ANXA11 CAT ACTN2 LINC00652 RXYLT1 EIF2B2 ARHGAP25 OXA1L IGHM MNAT1
RAC2 ADCY10 CYP3A43 ERLIN1 IPO9 CTRL HEG1 JMJD6 TIMP2 ANO2 BIN1 ABCA1 HLF BHLHE40 DDX19A DHRS2 ARID5B DMP1 RAB3GAP1 AMDHD2 BTC FNBP1 CLPTM1 GJB1 HDGFL3
AURKA ADCY1 ALX3 XBP1 CEP85 ANKRD55 EXOC3 COL10A1 ANXA5 ARHGAP28 C3 KLHL21 PLSCR3 RPIA GALNT11 ADCY2 ISOC1 ESR1 CD8A DEGS1 CCND3 CASP3 GFER PRB1 EML3
GDI2 CYB561 DAXX SKIC2 BICD2 CYBB CD63 BID CHTOP FTCD PSMC6 HSF1 GNA12 STAT5B AUP1 HSPH1 HROB PTK2B HFE DEPDC5 EHD1 ATP2C1 CDHR1 METRN FFAR3
CBFB DNAJA3 TMCO1 EED DNAH17 FAM149B1 CENPC TOMM70 AMACR COL9A2 CFLAR EGFR PHGDH ACADL NPC1 SH3BP5 LIPA ERAP1 BCR NREP CA12 IKBKE CHIC2 CYP27B1 DNASE1L1
PSMD2 BTG3 ZNF586 ANGPTL2 AKAP13 NMT1 CALM1 ANO1 AQP1 CBR3 MAP2K5 CHI3L1 FLOT1 ADH5 EDNRB B3GALT1 DNAJC4 FDFT1 KIF14 AGK AQP8 HLTF FKBP4

Set: CPC014 A549 6H-BRD-U00779237-10.0
